CPC008 MCF7 24H-BRD-K77547509-10.0
Homo sapiens, Enrichr library LINCS L1000 Chem Pert

Set type: genes differentially expressed after treatment with a drug or compound
Resource: https://clue.io/

Up-regulated or higher (65):
- AAGAB (alpha and gamma adaptin binding protein)
- ACTL7A (actin like 7A)
- ADCYAP1 (adenylate cyclase activating polypeptide 1)
- AKIRIN2-AS1
- ARHGAP19 (Rho GTPase activating protein 19)
- ARHGAP22 (Rho GTPase activating protein 22)
- ATOSB (atos homolog B)
- BRD3OS (BRD3 opposite strand)
- C1orf56 (chromosome 1 open reading frame 56)
- CCL17 (C-C motif chemokine ligand 17)
- CLEC16A (C-type lectin domain containing 16A)
- CPD (carboxypeptidase D)
- CYP1A2 (cytochrome P450 family 1 subfamily A member 2)
- DTNA (dystrobrevin alpha)
- DUSP26 (dual specificity phosphatase 26)
- FGA (fibrinogen alpha chain)
- FOXM1 (forkhead box M1)
- GAPDH (glyceraldehyde-3-phosphate dehydrogenase)
- HAVCR1 (hepatitis A virus cellular receptor 1)
- IDS (iduronate 2-sulfatase)
- IDUA (alpha-L-iduronidase)
- IL16 (interleukin 16)
- IMPG1 (interphotoreceptor matrix proteoglycan 1)
- ITIH3 (inter-alpha-trypsin inhibitor heavy chain 3)
- ITIH4 (inter-alpha-trypsin inhibitor heavy chain 4)
- KAT7 (lysine acetyltransferase 7)
- KCNA5 (potassium voltage-gated channel subfamily A member 5)
- KCNJ3 (potassium inwardly rectifying channel subfamily J member 3)
- KCTD14 (potassium channel tetramerization domain containing 14)
- KDR (kinase insert domain receptor)
- KHDRBS3 (KH RNA binding domain containing, signal transduction associated 3)
- KIF15 (kinesin family member 15)
- KIF22 (kinesin family member 22)
- L1CAM (L1 cell adhesion molecule)
- LIMCH1 (LIM and calponin homology domains 1)
- LOX (lysyl oxidase)
- MARS1 (methionyl-tRNA synthetase 1)
- MVB12B (multivesicular body subunit 12B)
- NOX4 (NADPH oxidase 4)
- NR0B1 (nuclear receptor subfamily 0 group B member 1)
- NR0B2 (nuclear receptor subfamily 0 group B member 2)
- NR4A1 (nuclear receptor subfamily 4 group A member 1)
- NRXN3 (neurexin 3)
- NTRK2 (neurotrophic receptor tyrosine kinase 2)
- OTOF (otoferlin)
- PIGF (phosphatidylinositol glycan anchor biosynthesis class F)
- PIN1P1 (peptidylprolyl cis/trans isomerase, NIMA-interacting 1 pseudogene 1)
- PNLIPRP2 (pancreatic lipase related protein 2 (gene/pseudogene))
- PPP1CA (protein phosphatase 1 catalytic subunit alpha)
- PRPF18 (pre-mRNA processing factor 18)
- PRY (PTPN13 like Y-linked)
- PTMA (prothymosin alpha)
- PTPRC (protein tyrosine phosphatase receptor type C)
- RENBP (renin binding protein)
- SEC63 (SEC63 protein translocation regulator)
- SERPINA6 (serpin family A member 6)
- SHTN1 (shootin 1)
- SMYD3 (SET and MYND domain containing 3)
- SPICE1 (spindle and centriole associated protein 1)
- SRCAP (Snf2 related CREBBP activator protein)
- TDRD3 (tudor domain containing 3)
- VPS26C (VPS26 endosomal protein sorting factor C)
- WASHC3 (WASH complex subunit 3)
- WFDC8 (WAP four-disulfide core domain 8)
- ZKSCAN5 (zinc finger with KRAB and SCAN domains 5)

Down-regulated or lower (156):
A4GALT, AASDHPPT, ABCG1, ACAT2, ACTB, ACTG1, ADGRB1, ADM, ADRB2, ADSS2, AGPAT1, AKAP13, AKAP7, ALDH4A1, ALMS1, ALOXE3, ANK1, ANXA11, APMAP, ARHGEF18, ARL4C, ARMH3, ASIC2, ATMIN, ATP2A3,
ATP2B2, ATP9A, B4GALT3, BACE2, BAHD1, BCLAF1, BECN1, BFAR, BLOC1S1, BLVRA, BMAL1, BTF3, BTK, C6orf47, C6orf62, CACNB1, CALR, CAP2, CASP10, CASP2, CCDC25, CCDC33, CCL18, CCL5, CD207,
CD24, CENPM, CGGBP1, CHI3L1, CHRNG, CIB2, CIRBP, CISD1, CLCN6, CMPK1, COASY, COPS7A, COPS8, CPNE3, CREBBP, CREBZF, CYP4A11, DCPS, DDX19A, DLEC1, DOCK6, DPT, DR1, DRD1, DUS2,
DUSP4, EBP, ENPP1, EPB41L1, ERAP1, FASTKD2, FBLN5, FBRS, FBXL15, FEZ2, FMO2, FNDC3A, FOS, FST, FUBP1, GAL3ST1, GALNT1, GALNT3, GAPDH, GATA4, GFI1B, GH1, GNG11, GRM2, GULP1,
H2AC11, H2BC5, H2BC8, HADH, HADHB, HESX1, HK2, HLA-DRA, HMBS, HMGCR, HMGCS1, HS2ST1, IGF2BP2, IGHM, IL1R1, INPP1, ITGA8, KCNH2, KHDC4, LAMB4, LSR, METRN, MRPS16, MTCL1, OPLAH,
OXA1L, PGAP4, PGRMC1, PIN1, PLA2G4A, PLXND1, PSME2, PYGL, RALA, RBM15B, RETREG2, RSRP1, SEC22B, SKIC2, SMARCA4, TICAM1, TMCO1, TMEM230, TPD52L2, TXNL4B, UBE3C, UFM1, UGDH, WASHC4, WDR83OS,
WIPI1, ZNF274, ZNF586, ZNF783, ZNHIT2, ZNHIT6
